# ARSI

Organism: Homo sapiens
Source: CM4AI KOLF21J CRISPRi Gene Perturbation Atlas, Harmonizome

Up-regulated genes (288):
SLA, MAGEB17, FAM163A, CCR8, H4C11, DRD1, GTF3C5, LTV1, GC, CYB5R3, CYS1, SLC6A7, ATP6V0A4, CMTM2, MEX3A, VSIR, GLYATL1B, ITGBL1, CCDC178, KRT80, S1PR1, ATP1A4, IRF8, A1CF, SEMA3G,
C9orf152, S100B, C6orf118, PCDHGB1, CHAD, DRP2, NOL4, DNAAF1, HSPB7, SENP2, STAT5B, BOC, CMAS, PANX1, PDE6A, EBF3, OTP, GDA, PNLDC1, PRRT1B, OR1L8, IFIT5, GNG8, PELI3, TMEM229A,
CPD, LRRC19, SRPK3, FRS3, PGR, KLK12, GH2, CHRNB3, CXCL16, DARS1, TM4SF19, NPIPB15, ZNF441, GBP3, CIAO1, THRAP3, AGT, ALAS2, DNAH12, GAGE10, TAMALIN, BAAT, LRP5, CNTFR, LOC124902436,
MOGAT1, PIGV, NPIPA9, TMOD3, CCDC194, GOLT1B, UNC50, MANSC4, WFDC11, GAL3ST2, TNFRSF18, TMEM171, ZNF862, ANGPTL3, TGM6, MORC1, VGLL4, CD177, GNRH2, FAM240C, CDHR4, PCDH17, CLIC2, SOST, KPNA7,
WASHC2C, CCN5, GPR55, HRH1, CLDN12, CCDC183, HCRTR2, DPRX, NPR3, CCNA1, F5, ARHGAP36, SOWAHB, CCDC154, CCDC146, MATN1, ACRBP, TP63, TAS2R5, FGR, SNRPB2, NFE2, NBPF10, TSPAN16, DCLK1,
RIN1, MED14, SLC25A1, TMIGD3, PDGFRA, GNRHR, NGEF, NYX, MYH3, TRAPPC3L, NLRP7, PIK3C2B, PGAM2, RAB4B, CACNG2, PAG1, KL, MMP10, UQCC2, XIAP, DCLK3, C2CD4A, FAM186A, EYA2, ACSL5,
CYP46A1, SVBP, CAND1, TMOD2, LAT2, ZNF318, GORASP1, PCDHGA3, CYP2C19, GALP, SLC49A4, LY6K, WDR87, WDR3, CASQ1, PLA2G5, SCNN1B, MUSTN1, SLC25A38, SGCZ, TPH1, IL17C, ITGA10, TM9SF2, ACOT1,
GZMM, NPM2, ICAM4, EGR2, SLC9C2, NPB, ELMOD3, SYNDIG1L, UBQLNL, SAXO5, RPL27, TMEM212, LYL1, TTLL13, ZC3H11C, KRTAP13-4, SLC15A5, P2RX2, SELP, SDSL, PLEK2, OCSTAMP, SPHK1, IL1R1, PCDHB15,
SLC30A7, LINGO3, LOC124903372, AMER2, TIE1, SMIM38, SNORC, PVALEF, SSTR5, LGALS9, CFAP54, NRSN1, TRPV5, ASS1, ANKRD55, SERPINE1, TREH, UTF1, LEF1, FAM89B, DYDC1, AKT1S1, SAPCD1, STOML3, IMPG1,
PRSS33, LMX1B, CCDC9B, ABCA9, NPY4R2, ALX3, HAPLN1, RIIAD1, PDCL2, CNR2, KCNK15, RSPH10B, TMEM100, UCMA, N4BP1, TNR, NOXA1, POU3F2, NACA2, APOH, REN, CTSW, NME5, SERPINB8, FAIM2,
KLLN, MOV10L1, GDF5, CX3CL1, LRRC15, KCNMA1, TMEM255A, RAP1GAP2, TMPRSS4, SLC30A10, CCDC68, TBX5, CHN2, PRDM13, TCEANC, RIPPLY2, CDC37L1, CLSTN2, SHROOM1, OR52H1, TUBA8, FBXW2, ZNF12, NDUFA2, PSMA8,
PRR18, STX18, ALLC, KCNIP3, TUBD1, CAMK2B, HHLA2, CLCNKB, SLC22A8, KRT86, NOS3, CDK15, IGIP
